Gene set: trichostatin A-5572
Species: Homo sapiens
Database: Harmonizome dataset CMAP Signatures of Differentially Expressed Genes for Small Molecules
Set type: small molecule perturbation
Association: gene-small molecule associations by differential expression of gene following small molecule perturbation
Measurement: gene expression by microarray

Increased expression (97):
ACSBG1, ADD3, ADM, AHNAK2, ALDOC, ANG, ARMCX2, ASAP3, BEX4, CDKN1C, CDKN2D, CLGN, CRISPLD2, CSRP2, CXADR, CXCR4, CYLD, CYP46A1, DHRS2, DNAJB4, DNAJC12, DNAJC6, DPF1, DPYSL4, DYRK3,
EFNB3, ELOVL4, EPOR, FKBP1B, FSCN1, FYN, GCHFR, GEM, GLDC, GLRX, GRK5, GTF2B, HEY1, IFI6, IFIT1, IL1RAP, ITM2C, KIF5C, LIMA1, LYST, MAP1B, MAPRE2, MMD, NAP1L3, NEAT1,
NME5, NR6A1, NXN, PADI3, PBXIP1, PDE4DIP, PEG10, PIK3CD, PMEL, PRPH, RAI2, RGCC, RGL1, RGS2, RNASE4, RND1, RPS6KA5, RUNDC3B, SAT1, SELENOP, SERPINB5, SERPINB9, SERPINI1, SH3GL3, SIRT4,
SLC17A7, SLC30A3, ST3GAL5, STON1, STXBP1, SYNE3, SYT11, TENT5C, TMOD2, TNIK, TRIM2, TUFT1, TXNIP, ULBP2, USP2, WDR19, WIPI1, ZBTB18, ZCCHC24, ZDHHC11, ZNF10, ZNF204P

Decreased expression (99):
- SMAD7 (SMAD family member 7)
- ZBED1 (zinc finger BED-type containing 1)
- PPAN (peter pan homolog)
- GABPB1 (GA binding protein transcription factor subunit beta 1)
- BRD9 (bromodomain containing 9)
- MRM1 (mitochondrial rRNA methyltransferase 1)
- LY6G5C (lymphocyte antigen 6 family member G5C)
- CLCF1 (cardiotrophin like cytokine factor 1)
- YJU2 (YJU2 splicing factor homolog)
- LAMA3 (laminin subunit alpha 3)
- COIL (coilin)
- CXCL12 (C-X-C motif chemokine ligand 12)
- ALOX12P2 (arachidonate 12-lipoxygenase pseudogene 2)
- AP5S1 (adaptor related protein complex 5 subunit sigma 1)
- MCM9 (minichromosome maintenance 9 homologous recombination repair factor)
- ITPKB (inositol-trisphosphate 3-kinase B)
- UBXN8 (UBX domain protein 8)
- ZMIZ1 (zinc finger MIZ-type containing 1)
- GPR87 (G protein-coupled receptor 87)
- GTF2IRD1 (GTF2I repeat domain containing 1)
- ZIC1 (Zic family zinc finger 1)
- ABCA11P (ATP binding cassette subfamily A member 11, pseudogene)
- BRINP3 (BMP/retinoic acid inducible neural specific 3)
- CTPS1 (CTP synthase 1)
- SREK1 (splicing regulatory glutamic acid and lysine rich protein 1)
- TMEM268 (transmembrane protein 268)
- ERMAP (erythroblast membrane associated protein (Scianna blood group))
- NFIC (nuclear factor I C)
- SLC6A14 (solute carrier family 6 member 14)
- TDRD3 (tudor domain containing 3)
- SRSF4 (serine and arginine rich splicing factor 4)
- HOXC11 (homeobox C11)
- P2RY6 (pyrimidinergic receptor P2Y6)
- TRIM8 (tripartite motif containing 8)
- RHOBTB1 (Rho related BTB domain containing 1)
- AP1G2 (adaptor related protein complex 1 subunit gamma 2)
- PRR15L (proline rich 15 like)
- CCND1 (cyclin D1)
- BANP (BTG3 associated nuclear protein)
- UBTF (upstream binding transcription factor)
- CASD1 (CAS1 domain sialic acid O acetyltransferase 1)
- ACKR3 (atypical chemokine receptor 3)
- NSMAF (neutral sphingomyelinase activation associated factor)
- RBM15B (RNA binding motif protein 15B)
- MYC (MYC proto-oncogene, bHLH transcription factor)
- ARHGEF16 (Rho guanine nucleotide exchange factor 16)
- TRIB3 (tribbles pseudokinase 3)
- DKK1 (dickkopf Wnt signaling pathway inhibitor 1)
- SMYD5 (SMYD family member 5)
- CTCF (CCCTC-binding factor)
- STC2 (stanniocalcin 2)
- TSSC4 (tumor suppressing subtransferable candidate 4)
- CUL1 (cullin 1)
- KEAP1 (kelch like ECH associated protein 1)
- MSL1 (MSL complex subunit 1)
- TSKU (tsukushi, small leucine rich proteoglycan)
- GATA3 (GATA binding protein 3)
- LUC7L2 (LUC7 like 2, pre-mRNA splicing factor)
- DENND4B (DENN domain containing 4B)
- CIAO3 (cytosolic iron-sulfur assembly component 3)
- FOSL1 (FOS like 1, AP-1 transcription factor subunit)
- PRCC (proline rich mitotic checkpoint control factor)
- CCNO (cyclin O)
- AEN (apoptosis enhancing nuclease)
- CALHM2 (calcium homeostasis modulator family member 2)
- TRPS1 (transcriptional repressor GATA binding 1)
- ZNHIT2 (zinc finger HIT-type containing 2)
- LTBR (lymphotoxin beta receptor)
- XBP1 (X-box binding protein 1)
- FOXC1 (forkhead box C1)
- ZNF692 (zinc finger protein 692)
- CDK5RAP2 (CDK5 regulatory subunit associated protein 2)
- INHBB (inhibin subunit beta B)
- POGK (pogo transposable element derived with KRAB domain)
- ADNP (activity dependent neuroprotector homeobox)
- SETD1B (SET domain containing 1B, histone lysine methyltransferase)
- IRS1 (insulin receptor substrate 1)
- FBRS (fibrosin)
- PRSS22 (serine protease 22)
- TLCD3A (TLC domain containing 3A)
- MEPCE (methylphosphate capping enzyme)
- NRIP1 (nuclear receptor interacting protein 1)
- HIRIP3 (HIRA interacting protein 3)
- IRX5 (iroquois homeobox 5)
- CBFA2T3 (CBFA2/RUNX1 partner transcriptional co-repressor 3)
- RASGRP1 (RAS guanyl releasing protein 1)
- ADRA2C (adrenoceptor alpha 2C)
- TNS3 (tensin 3)
- EGR3 (early growth response 3)
- PPRC1 (PPARG related coactivator 1)
- NFKB1 (nuclear factor kappa B subunit 1)
- SEMA4C (semaphorin 4C)
- ZHX2 (zinc fingers and homeoboxes 2)
- PUS1 (pseudouridine synthase 1)
- BCAR3 (BCAR3 adaptor protein, NSP family member)
- LRFN4 (leucine rich repeat and fibronectin type III domain containing 4)
- TRMT2A (tRNA methyltransferase 2A)
- ST6GALNAC2 (ST6 N-acetylgalactosaminide alpha-2,6-sialyltransferase 2)
- SFMBT1 (Scm like with four mbt domains 1)
